Organism: Homo sapiens
Source: Harmonizome dataset NIBR DRUG-seq U2OS MoA Box Gene Expression Profiles
Set type: drug perturbation
Association: gene-drug perturbation associations by differential expression of gene following drug perturbation
Measurement: gene expression by RNA-seq

Increased expression (8):
- CCT7 (chaperonin containing TCP1 subunit 7)
- BLVRB (biliverdin reductase B)
- NT5DC2 (5'-nucleotidase domain containing 2)
- NONO (non-POU domain containing octamer binding)
- RPS16 (ribosomal protein S16)
- GSTP1 (glutathione S-transferase pi 1)
- ECI1 (enoyl-CoA delta isomerase 1)
- VPS28 (VPS28 subunit of ESCRT-I)

Decreased expression (1):
DGCR2

Gene list: BC-03-OQ01_1uM
Dose=1uM, C.I. Natural Red 20, Apoptosis Inducers;Drugs Acting on Chemokine Receptors;Non-Steroidal Antiinflammatory Drugs;Angiogenesis Inhibitors;TNF Expression Inhibitors targeting PKM (Novartis, 5208)
Link: https://pubchem.ncbi.nlm.nih.gov/compound/5208
